Irinotecan (hydrochloride)_SHP-77
Homo sapiens, Harmonizome dataset Tahoe Therapeutics Tahoe 100M Perturbation Atlas

Irinotecan (hydrochloride) perturbation in SHP-77 cell line (Tahoe Therapeutics)

Set type: drug perturbation
Association: gene-drug perturbation associations by differential expression of gene following drug perturbation
Measurement: gene expression by RNA-seq

Increased expression (100):
NALF1, TENM1, GBE1, PDE10A, NDRG1, GRB10, SGIP1, CNTNAP2, SLC35F4, GPC6, ZNF292, MPRIP, PLOD2, HNRNPA2B1, CAMK1D, PCCA, PTK2, DTNA, VEGFA, MED13L, SRRM2, TRIO, SMYD3, CHGB, SPTBN1,
RAD51B, NUMA1, AUTS2, TPM3, DENND1A, CAMTA1, UBR5, ADGRL3, CCNY, MACF1, LUC7L3, MYH9, MBNL2, AGAP1, ROBO1, EYA2, RORA, TPD52, XPO1, PSD3, FAT1, IQSEC1, MACROD2, CTNNA1, MSI2,
TNKS, PPP6R3, WWOX, NCAM1, NUP58, LOC112694756, CENPF, BNIP3, GSE1, PPP2R2A, DYRK1A, HSPA8, AFF1, PDE4D, KLHL29, H1-4, SDK1, SREBF2, EEF1A1, CHD1L, AKAP13, HSP90AB1, NBAS, HNRNPA1, PPME1,
RNASE12, FAM13A, ARGLU1, NFIA, MAP1B, PSME4, PNN, PDIA6, INCENP, NCOR1, IQGAP3, HDGF, ECPAS, NCOR2, FCHSD2, PRELID2, PRRC2C, ITGAV, BNIP3L, SPOCK1, FOXJ3, ARID1B, PACSIN2, PDE4B, SRSF4

Decreased expression (100):
- HSPA5 (heat shock protein family A (Hsp70) member 5)
- INHBA (inhibin subunit beta A)
- STC1 (stanniocalcin 1)
- CALCA (calcitonin related polypeptide alpha)
- GAPDH (glyceraldehyde-3-phosphate dehydrogenase)
- PEG10 (paternally expressed 10)
- PTMA (prothymosin alpha)
- FTL (ferritin light chain)
- SLC7A2 (solute carrier family 7 member 2)
- EGR1 (early growth response 1)
- PTCHD4 (patched domain containing 4)
- GRIK1 (glutamate ionotropic receptor kainate type subunit 1)
- IFI6 (interferon alpha inducible protein 6)
- STAT1 (signal transducer and activator of transcription 1)
- STXBP5 (syntaxin binding protein 5)
- RIMS2 (regulating synaptic membrane exocytosis 2)
- FNDC3A (fibronectin type III domain containing 3A)
- CNKSR3 (CNKSR family member 3)
- PITPNM2 (phosphatidylinositol transfer protein membrane associated 2)
- RIT2 (Ras like without CAAX 2)
- PITPNC1 (phosphatidylinositol transfer protein cytoplasmic 1)
- ADGRL2 (adhesion G protein-coupled receptor L2)
- CHGA (chromogranin A)
- GPC5 (glypican 5)
- SCG2 (secretogranin II)
- FOXC1 (forkhead box C1)
- SASH1 (SAM and SH3 domain containing 1)
- NCKAP5 (NCK associated protein 5)
- MT2A (metallothionein 2A)
- SYT4 (synaptotagmin 4)
- RPLP1 (ribosomal protein lateral stalk subunit P1)
- UBB (ubiquitin B)
- TPM4 (tropomyosin 4)
- ISG15 (ISG15 ubiquitin like modifier)
- EIF2AK2 (eukaryotic translation initiation factor 2 alpha kinase 2)
- PPARGC1A (PPARG coactivator 1 alpha)
- MYCBP2 (MYC binding protein 2)
- FOS (Fos proto-oncogene, AP-1 transcription factor subunit)
- NSUN6 (NOP2/Sun RNA methyltransferase 6)
- ARL6IP1 (ARL6 interacting reticulophagy regulator 1)
- MX2 (MX dynamin like GTPase 2)
- RIGI (RNA sensor RIG-I)
- KIAA0825 (KIAA0825)
- ARHGAP26 (Rho GTPase activating protein 26)
- COL22A1 (collagen type XXII alpha 1 chain)
- SP100 (SP100 nuclear body protein)
- CANX (calnexin)
- FAAH2 (fatty acid amide hydrolase 2)
- PARP14 (poly(ADP-ribose) polymerase family member 14)
- TXNRD1 (thioredoxin reductase 1)
- HSP90AA1 (heat shock protein 90 alpha family class A member 1)
- KIF26B (kinesin family member 26B)
- GNAS (GNAS complex locus)
- SNTG1 (syntrophin gamma 1)
- NR3C1 (nuclear receptor subfamily 3 group C member 1)
- NBEA (neurobeachin)
- NCOA7 (nuclear receptor coactivator 7)
- XRCC5 (X-ray repair cross complementing 5)
- CRK (CRK proto-oncogene, adaptor protein)
- RPLP0 (ribosomal protein lateral stalk subunit P0)
- NAV2 (neuron navigator 2)
- STAT3 (signal transducer and activator of transcription 3)
- SF3B2 (splicing factor 3b subunit 2)
- PDK4 (pyruvate dehydrogenase kinase 4)
- RPL8 (ribosomal protein L8)
- RNF213 (ring finger protein 213)
- SOX4 (SRY-box transcription factor 4)
- NR4A1 (nuclear receptor subfamily 4 group A member 1)
- SRP72 (signal recognition particle 72)
- GDAP1 (ganglioside induced differentiation associated protein 1)
- PMP22 (peripheral myelin protein 22)
- MAP7 (microtubule associated protein 7)
- AP1S3 (adaptor related protein complex 1 subunit sigma 3)
- NR4A2 (nuclear receptor subfamily 4 group A member 2)
- NAMPT (nicotinamide phosphoribosyltransferase)
- NR4A3 (nuclear receptor subfamily 4 group A member 3)
- CCT6A (chaperonin containing TCP1 subunit 6A)
- RNF19A (ring finger protein 19A, RBR E3 ubiquitin protein ligase)
- MCL1 (MCL1 apoptosis regulator, BCL2 family member)
- MMP26 (matrix metallopeptidase 26)
- HMGB1 (high mobility group box 1)
- KPNB1 (karyopherin subunit beta 1)
- NRG1 (neuregulin 1)
- PARM1 (prostate androgen-regulated mucin-like protein 1)
- EIF2AK1 (eukaryotic translation initiation factor 2 alpha kinase 1)
- ATF6 (activating transcription factor 6)
- IER3 (immediate early response 3)
- PLSCR1 (phospholipid scramblase 1)
- SSR2 (signal sequence receptor subunit 2)
- TUBA1B (tubulin alpha 1b)
- CREB5 (cAMP responsive element binding protein 5)
- CASP8AP2 (caspase 8 associated protein 2)
- RRBP1 (ribosome binding protein 1)
- ASCL1 (achaete-scute family bHLH transcription factor 1)
- FLOT1 (flotillin 1)
- CALM2 (calmodulin 2)
- CHRM5 (cholinergic receptor muscarinic 5)
- SOD2 (superoxide dismutase 2)
- VMP1 (vacuole membrane protein 1)
- TUBB (tubulin beta class I)
